# MGS1474 Murine skel muscle collagen induced arthritis 1p5mpkg prednisolone treated v WT E-MTAB-1765

Organism: Mus musculus
Source: Enrichr library SysMyo Muscle Gene Sets
Set type: genes differentially expressed in disease samples or models against controls
Resource: http://sys-myo.rhcloud.com/

Down-regulated or lower (173):
Nrep Alpk2 Ulk1 Vldlr Larp7 Dapk1 Penk Hr Dnai1 Pdk4 Arhgap24 Hfe Msrb2 Dhrs11 Rab12 Rbp7 Aven Cnksr1 Gramd2b Smox Otub2 Sh3bp5 Vmp1 Acot2 Pkp4
Prkag2 Irf2bp2 Epb41l4b Fdx1 Stap2 Timp4 Dkk3 Npc1 Txnrd3 Zbtb20 Selenoo Scara5 Rilpl1 Mapk14 Rab7 Rnf144b Klf15 Rasal2 E2f3 Cpeb1 Tfcp2l1 Tlcd3b Prkcd Trim63 Itpr1
Prxl2b Tmem37 Fscn2 Coro6 Kank3 Plaat3 Ntmt1 Zbtb16 Kdsr Cd151 Pde2a Lama2 Col4a1 Limd1 Tcf7l1 Arhgap10 Col4a4 Ubc Tril Sult1a1 Plin3 Lap3 B4galt1 Ca14 Ankrd9
Ramp2 Col15a1 Dyrk2 Ankrd44 Bcl2 Pde7a Gck Vipr2 Nt5dc3 Asb2 Sdc4 Frat2 Slc38a4 Lzts2 Npnt Gabarapl1 Phlda3 Vrk2 Mtr Rcan2 Col4a5 Zfand5 Prrc1 Actr3b Palmd
Cytl1 Lama3 Bmal1 Pank1 Lpin1 Usp6nl Metrn Dock9 C530025M09Rik Pcnx1 E230013L22Rik Slc43a3 Slc35f5 Pnpla8 Ucp3 Phlpp1 Adh1 Magix Ift25 Ppp1r3c Tnks2 Utp11 Gpihbp1 Arl2bp Gsto1
Atxn7l1 Tbc1d19 Tacc2 Rab20 Grip2 1700001O22Rik Dglucy Slc9a2 Fam107a Gclm Tmem140 Abhd11 Tstd3 Cyp27a1 Ddah1 Col4a3 Gpr27 Asb4 Spns2 Chd7 Mllt11 Igdcc4 Rap1gap2 Dnajb5 Slc16a9
Ripor2 Optn Kdm3b Fndc5 Inca1 Slc60a1 Fgl2 Top1mt Slc15a4 Fkbp5 Smtnl2 Ca4 Lynx1 Kif3c Fbxo32 Slc16a3 Card19 Tefm Twf2 Adamts5 AI317395 Klf9 Eif4ebp1

Study: E-MTAB-1765
